BRD-K76908866_CP-724714_SKBR3_24_h_0.04_um
Homo sapiens, Harmonizome dataset LINCS L1000 CMAP Signatures of Differentially Expressed Genes for Small Molecules

Set type: small molecule perturbation
Association: gene-small molecule associations by differential expression of gene following small molecule perturbation
Measurement: gene expression by L1000 assay

Increased expression (37):
- 1060P11.3
- ACACB (acetyl-CoA carboxylase beta)
- ADAMTS1 (ADAM metallopeptidase with thrombospondin type 1 motif 1)
- ADIRF (adipogenesis regulatory factor)
- AKR1B1 (aldo-keto reductase family 1 member B)
- ANXA5 (annexin A5)
- CCN3 (cellular communication network factor 3)
- CFD (complement factor D)
- CYP3A5 (cytochrome P450 family 3 subfamily A member 5)
- CYP4B1 (cytochrome P450 family 4 subfamily B member 1)
- FBXL12 (F-box and leucine rich repeat protein 12)
- FGFR2 (fibroblast growth factor receptor 2)
- FOXF2 (forkhead box F2)
- GAS6 (growth arrest specific 6)
- HLA-DPA1 (major histocompatibility complex, class II, DP alpha 1)
- IL6 (interleukin 6)
- JCHAIN (joining chain of multimeric IgA and IgM)
- KRT19 (keratin 19)
- LEPR (leptin receptor)
- LRRC32 (leucine rich repeat containing 32)
- MATN2 (matrilin 2)
- NEAT1 (nuclear paraspeckle assembly transcript 1)
- PLAU (plasminogen activator, urokinase)
- PRDX2 (peroxiredoxin 2)
- PSCA (prostate stem cell antigen)
- S100A2 (S100 calcium binding protein A2)
- SCGB2A2 (secretoglobin family 2A member 2)
- SDC4 (syndecan 4)
- SERPINE2 (serpin family E member 2)
- SLC39A6 (solute carrier family 39 member 6)
- SPINK1 (serine peptidase inhibitor Kazal type 1)
- TFPI2 (tissue factor pathway inhibitor 2)
- TGFBR3 (transforming growth factor beta receptor 3)
- TMEM255A (transmembrane protein 255A)
- VTCN1 (V-set domain containing T cell activation inhibitor 1)
- WFDC1 (WAP four-disulfide core domain 1)
- ZKSCAN1 (zinc finger with KRAB and SCAN domains 1)

Decreased expression (25):
IFRD2, RRM2, NPTX2, HSD17B6, ITPR1, CXCL11, TIMP3, PLK1, AMD1, PCDH9, GABBR2, CXCL9, CHN1, GRB14, GAL, CENPA, RTN1, POLR2I, HMMR, BEX1, CXCL14, MDK, LMO3, GNAS, KIF20A
